CPC011 HT29 6H-wortmannin-10.0
Homo sapiens, Enrichr library LINCS L1000 Chem Pert

Set type: genes differentially expressed after treatment with a drug or compound
Resource: https://clue.io/

Up-regulated or higher (52):
ADRA2B, ARID1A, ADAM11, TP53BP1, FADS2, GM2A, ZWILCH, CUL9, NTRK2, CAPN9, VWA7, CCNA2, ATP8A2, VAV3, TLCD3A, FADS3, CRYZ, RARB, PNLIPRP2, RMI1, CASP10, OGFRL1, NPY, AK2, ALDH18A1,
CAPN1, HNRNPD, CAPN10, EBP, CDC42BPA, IDH2, COX7A2, ST3GAL6, AGK, DAPK2, IFNGR1, IDUA, FDFT1, RAC2, CHRNG, KLK3, ATP6V0E1, AP2S1, ZWINT, MRPL12, NALF2, PRDM5, PKP3, DKK3, PMPCA,
DTNA, CCL25

Down-regulated or lower (59):
- SH3BP5 (SH3 domain binding protein 5)
- CACYBP (calcyclin binding protein)
- FASLG (Fas ligand)
- DPP6 (dipeptidyl peptidase like 6)
- FGF5 (fibroblast growth factor 5)
- BDH2 (3-hydroxybutyrate dehydrogenase 2)
- HSP90AB1 (heat shock protein 90 alpha family class B member 1)
- LPGAT1 (lysophosphatidylglycerol acyltransferase 1)
- GFRA2 (GDNF family receptor alpha 2)
- NR0B1 (nuclear receptor subfamily 0 group B member 1)
- HS3ST1 (heparan sulfate-glucosamine 3-sulfotransferase 1)
- DNAJC24 (DnaJ heat shock protein family (Hsp40) member C24)
- HLA-DRA (major histocompatibility complex, class II, DR alpha)
- AIP (AHR interacting HSP90 co-chaperone)
- SHTN1 (shootin 1)
- BMP5 (bone morphogenetic protein 5)
- JADE2 (jade family PHD finger 2)
- HAND2 (heart and neural crest derivatives expressed 2)
- FAM13A (family with sequence similarity 13 member A)
- MBNL1 (muscleblind like splicing regulator 1)
- HUS1 (HUS1 checkpoint clamp component)
- ZNF821 (zinc finger protein 821)
- CBR3 (carbonyl reductase 3)
- GNAL (G protein subunit alpha L)
- SESN1 (sestrin 1)
- AGFG2 (ArfGAP with FG repeats 2)
- COBLL1 (cordon-bleu WH2 repeat protein like 1)
- GABRQ (gamma-aminobutyric acid type A receptor subunit theta)
- FGFR2 (fibroblast growth factor receptor 2)
- BZW1 (basic leucine zipper and W2 domains 1)
- CHI3L2 (chitinase 3 like 2)
- CABIN1 (calcineurin binding protein 1)
- NQO2 (N-ribosyldihydronicotinamide:quinone dehydrogenase 2)
- IREB2 (iron responsive element binding protein 2)
- ANKHD1 (ankyrin repeat and KH domain containing 1)
- HMBS (hydroxymethylbilane synthase)
- ABHD2 (abhydrolase domain containing 2, acylglycerol lipase)
- FKBP4 (FKBP prolyl isomerase 4)
- CEACAM1 (CEA cell adhesion molecule 1)
- BTK (Bruton tyrosine kinase)
- ARPC5 (actin related protein 2/3 complex subunit 5)
- ANKEF1 (ankyrin repeat and EF-hand domain containing 1)
- CACNA1I (calcium voltage-gated channel subunit alpha1 I)
- GABRE (gamma-aminobutyric acid type A receptor subunit epsilon)
- BCAT1 (branched chain amino acid transaminase 1)
- ARF1 (ARF GTPase 1)
- HUNK (hormonally up-regulated Neu-associated kinase)
- RFX1 (regulatory factor X1)
- GABRR2 (gamma-aminobutyric acid type A receptor subunit rho2)
- NPC1 (NPC intracellular cholesterol transporter 1)
- EED (embryonic ectoderm development)
- TNIP1 (TNFAIP3 interacting protein 1)
- CDC40 (cell division cycle 40)
- COL4A6 (collagen type IV alpha 6 chain)
- ESRRA (estrogen related receptor alpha)
- FTCD (formimidoyltransferase cyclodeaminase)
- ARL1 (ARF like GTPase 1)
- TCERG1 (transcription elongation regulator 1)
- ABCF1 (ATP binding cassette subfamily F member 1)
